Set: GATM
Species: Homo sapiens
Database: Harmonizome dataset LINCS L1000 CMAP CRISPR Knockout Consensus Signatures
Description: glycine amidinotransferase (L-arginine:glycine amidinotransferase). This gene encodes a mitochondrial enzyme that belongs to the amidinotransferase family. This enzyme is involved in creatine biosynthesis, whereby it catalyzes the transfer of a guanido group from L-arginine to glycine, resulting in guanidinoacetic acid, the immediate precursor of creatine. Mutations in this gene cause arginine:glycine amidinotransferase deficiency, an inborn error of creatine synthesis characterized by mental retardation, language impairment, and behavioral disorders. [provided by RefSeq, Jul 2008] (NCBI Entrez Gene Database, 2628)
Link: https://ncbi.nlm.nih.gov/gene/2628
Set type: gene perturbation
Association: gene-gene associations by differential expression of gene A following perturbation of gene B
Measurement: gene expression by L1000 assay

Increased expression (250):
CHP1, MEF2C, SIRT3, TFPI2, SCNN1A, SLPI, CRYAB, KRT19, POSTN, CA12, MALL, WFDC2, MLF1, UCHL1, GPRC5A, GNAS, PRR7, THBS2, JCHAIN, MYH10, ELF3, CRIP1, MSMO1, ID3, GALNT14,
HACD1, SATB2, BPIFA1, CEMIP, FOXG1, NNMT, SCGB1A1, LAMP3, PLK2, STEAP1, KLHL24, HILPDA, PRUNE2, SLC1A1, CCN2, PENK, QRSL1, CLDN7, VAMP8, DNTT, SSR3, POU2AF1, CLDN3, RETREG1, FN1,
SFTPB, CDH6, COCH, TCL1A, SLC34A2, SPON1, SFTPD, CHMP1B, EMP1, PPP1R15A, PSMD10, P3H2, RNF141, BAMBI, AP1S1, RUBCNL, CHKB, SH3TC1, GARRE1, FAM171A1, CD200, HMGCS1, INHBA, PGD, TUBA1A,
EIF2S3, NRN1, B4GALT6, SCEL, RANBP9, DIPK1A, SC5D, SLC26A2, TCTA, CRIP2, TNNC1, VCAN, ZMAT3, RNH1, COL2A1, ARMCX3, GPC4, UQCRC2, IFITM2, VRK2, DEFB1, RIPK4, KLF6, PTBP3, CD9,
OXA1L, YBX3, RIT1, CST6, TARBP1, F12, MOXD1, SOX11, FOLR1, TSPAN6, KCNS3, GPX1, SPINT2, NRGN, IGSF3, SMAGP, HSPB1, SFTPA2, NAMPT, NPY, C11orf71, GNPTAB, COBL, APOBEC3B, FXYD2,
DHCR24, ARMCX2, YWHAH, CRYM, CASP2, ACAN, POPDC3, FOXC1, SPINK5, RAB11FIP1, RCAN1, GRK2, SLC35A3, AQP4, SPTSSA, HPS4, NETO2, CDH1, ADK, KRT14, CHAC1, SKIC8, CRIPT, GRB14, HSPA6,
ARMCX6, TNFSF9, CCK, CLDN4, NEBL, STON1, EYA2, ALDH5A1, HDAC9, FLI1, LTBP2, MDM4, SOSTDC1, SHROOM2, MICA, MET, DUSP2, ID1, BEX4, MYB, FABP7, NDRG4, PLK1, MZB1, SLC12A6,
RGCC, CEP68, RFC5, SLC25A3, SEMA5A, EMX2, FBXW7, ABHD11, PAMR1, SLC26A3, AK1, CDC42, STYXL1, COL11A1, ID4, EIF3F, IGLL1, PFN2, TFAP2C, GJA1, ACTN2, ALDH3B1, KRT7, CLCA4, POLR2J2,
KRT5, APBB1IP, IDH3A, KRT15, PCDH9, DIDO1, TTN, TNNC2, MYL1, BSPRY, TMOD3, LAPTM5, S100A10, SLC2A3, NREP, TCF4, HMGB3, ZDHHC13, TPD52L1, YWHAE, SPINT1, MRS2, TNNT1, ATP6V1D, PDP1,
GSPT2, SPRING1, CETN2, MUC4, PPID, ACOT9, PCYOX1L, TEAD4, NPC2, RRAS2, CHPT1, CKM, ZW10, ZSCAN18, NUDT11, ESRP1, DZANK1, PRPF4, PCNA, PHACTR1, ADCY1, DDX11, MB, DEAF1, SERTAD2

Decreased expression (249):
GZMA, C7, LYZ, CCL19, ROBO1, SFRP1, AZGP1, GZMB, HNMT, TGFBR3, FBXO21, TMEM176B, CXCL9, CLU, GATM, CFD, OLFM4, SNAI2, CXCL10, S100P, TBX3, CPE, G0S2, SAMSN1, HOXB6,
SOCS1, TCN1, COL4A5, AMIGO2, ANXA10, MT1F, NKG7, ITK, GPR171, CST7, PLOD2, MT1E, SLC39A14, RGS5, FGL2, HSD11B1, MT1H, MT1G, GBP1, AOX1, DNAJA3, CPS1, NBPF10, SPARCL1, ACKR3,
FABP4, KLRK1, CCDC86, GNLY, IKZF1, CXCL11, IQGAP2, MGLL, GZMK, LGALS4, TMEM176A, PTPRN2, BST2, COL15A1, PEG3, LGR5, PTGER4, CHN2, ALDOB, FOXF1, CSF2RB, IDO1, PRF1, C1QA, SLC24A3,
C1QB, RNASE1, IL32, PDGFRA, NR2F1, MAGEA3, CCR5, XCL1, MS4A4A, REG3A, TM4SF4, ABCC3, GZMH, GCH1, C1R, CCL4, CD96, ARHGEF40, TOX3, CCL8, SPINK1, ADAMDEC1, MEIS2, VWF, COL14A1,
ANK2, VNN1, NIBAN1, SELENOP, PRDX2, TARP, TFF2, CCL5, MT1HL1, LSM5, GPX2, CRISP3, P2RY14, MT1X, NR1H3, GNG11, DCHS1, IL33, IFI27, KAT2B, GRK5, FAM13B, IGSF6, TMEM204, CCR1,
SPART, TFPI, PHACTR2, IL2RB, CD40, GAREM1, MMP9, CXCL14, PLVAP, TESC, TFF3, DHRS2, UCP2, DMD, MAF, CTSC, GSTM3, CCL20, MECOM, TNS3, COL6A2, COLEC11, CXCL12, PBX1, LINC00623,
UGT2B28, GPRASP1, SAP30, SLC30A1, F13A1, SRC, ZBTB20, PDGFC, C3AR1, CD3D, PLIN2, BASP1, MYRF, NEFH, DEFA5, DENND1B, CREM, ACADVL, MT1M, ATP2A3, FXYD6, CST3, SLAMF7, CD2, MATN2,
MINK1, CPVL, ACO1, AGTR1, CNTN1, CCR2, SLC7A8, TUBA4A, HOXB2, CD8A, DDR2, TIMP1, REG1A, FBN1, CD163, CHGB, KLRB1, SERPINE2, HOPX, SLAMF8, IGF1, CXCR6, IFNG, MTTP, SAFB2,
HOXC6, GPR18, SDC3, PLAT, MAST2, GATA2, FBP1, GALC, BRD4, DNMT1, PPARG, F5, TCF21, LCK, QSOX1, NAA60, APOL1, WT1, MT2A, PTGDS, IL17RB, HBB, RPS6KA5, COL3A1, ARHGAP25,
SLC16A1, TSPAN8, CLIC2, CDO1, ESR1, PAH, ABHD4, RASIP1, RUNX3, SLC75A1, CTSF, RBMS1, ITM2A, SLC16A2, CLEC10A, IGFBP1, HHEX, NELL2, PLSCR4, ARID4A, CAMP, LOXL1, CANT1, RHOBTB1
